# CRCGN015_MCF10A_48H:P18

Organism: Homo sapiens
Source: Harmonizome dataset Carcinogenome Chemical Perturbation Carcinogenicity Signatures
Set type: small molecule perturbation
Association: gene-small molecule perturbation associations by differential expression of gene following small molecule perturbation
Measurement: gene expression by L1000 assay

amsonic acid 11.17 um perturbation at 48 h in MCF10A (Carcinogenome)

Increased expression (10):
- GATA3 (GATA binding protein 3)
- GATA2 (GATA binding protein 2)
- PRKCQ (protein kinase C theta)
- PLEKHJ1 (pleckstrin homology domain containing J1)
- BAMBI (BMP and activin membrane bound inhibitor)
- ELAC2 (elaC ribonuclease Z 2)
- BEX3 (brain expressed X-linked 3)
- ZNF589 (zinc finger protein 589)
- SLC37A4 (solute carrier family 37 member 4)
- DUSP11 (dual specificity phosphatase 11)

Decreased expression (14):
- CD58 (CD58 molecule)
- MSMO1 (methylsterol monooxygenase 1)
- AKR7A2 (aldo-keto reductase family 7 member A2)
- AKR7A3 (aldo-keto reductase family 7 member A3)
- FASTKD5 (FASTK mitochondrial RNA regulator 5)
- HMGCS1 (3-hydroxy-3-methylglutaryl-CoA synthase 1)
- CHRNA9 (cholinergic receptor nicotinic alpha 9 subunit)
- ZNF136 (zinc finger protein 136)
- ZNF426 (zinc finger protein 426)
- TNRC6B (trinucleotide repeat containing adaptor 6B)
- PLK2 (polo like kinase 2)
- MCUR1 (mitochondrial calcium uniporter regulator 1)
- SLC1A3 (solute carrier family 1 member 3)
- ZBTB35 (zinc finger and BTB domain containing 35)
